Gene list: SEC14L3
Species: Homo sapiens
Database: Harmonizome dataset LINCS L1000 CMAP CRISPR Knockout Consensus Signatures
Description: SEC14 like lipid binding 3 (NCBI Entrez Gene Database, 266629)
Link: https://ncbi.nlm.nih.gov/gene/266629
Set type: gene perturbation
Association: gene-gene associations by differential expression of gene A following perturbation of gene B
Measurement: gene expression by L1000 assay

Increased expression (250):
SSBP2, MAP7, FIS1, XIC, AUTS2, DLST, PRMT1, MAL, SPRR3, CA2, IFRD2, TNNC1, PDAP1, NPR3, PITX1, MYBL2, RETREG1, AP1S1, LTF, TAGLN2, SDC2, CXCL12, CLU, PBK, BEX3,
SIRT3, ADA, FHL1, NPM1, ELAVL1, CPVL, SNRPB, IGFBP2, RHCG, RFC2, LCP1, SRSF1, ABLIM1, ELL2, CLIC3, AURKB, S100A7, KRT13, TMPRSS11E, TFF1, PALLD, FBLN5, MLF1, TNFAIP3, FOXG1,
NEBL, ASCL1, ANXA3, MYBPC1, CDS1, LYZ, RHOH, MEOX2, FABP7, RAD23B, CCT4, ACOX2, SPINK2, TMEM243, DHRS3, TWF2, SELENOT, NHERF1, TSPAN13, HSPD1, IMPDH2, FPGS, CD164, BAALC, GAL,
U2AF1, DAZAP2, CAPNS1, TPM4, RAB11FIP1, CCNG1, HSPA4L, RGCC, BSPRY, HACD1, NFATC3, LTA4H, RPL10, HERPUD1, SELL, PSMC3, SEC13, BCL11A, PGD, BAX, RPS5, CARHSP1, CLDN7, PEG3, EXOC5,
LPIN1, NKX2-1, FOLR1, SF3B5, GDI2, RSL1D1, SMC1A, DLK1, RFTN1, TPM2, LRRN3, ADGRE1, TFRC, PXDN, CRABP2, MPO, MED6, RUVBL1, ASF1B, ELP5, OAZ1, TFDP1, TMPRSS11D, TRIM16, GPC3,
CDCA3, PRKCD, MRPL42, GYPC, SET, ATP6V1D, MYO5C, CCNA2, PAFAH1B3, S100P, MRPS7, BIRC5, PAM, COMMD10, COG5, CSTA, SPRR1A, BLNK, DALRD3, ST6GALNAC4, RNASEH2A, PRKD3, PRPS1, RPL35, HSPA8,
C1orf56, IRF6, GALNT7, IARS1, RPS6KA1, FAM216A, GNAI2, PRDX2, UQCRC2, DNTT, MOCS2, PRPF31, MCL1, PADI2, MBD1, SIAH2, ANP32A, TRAM1, IRF8, GNA13, OXA1L, PAX6, EIF4H, B2M, GSTM1,
ETHE1, CNN2, HSPA5, UBE2S, ME2, TRMT2B, EIF4A1, AK1, TSPAN1, RAN, TMOD3, BCLAF1, IRX5, ACP1, BEX4, TMED9, HSBP1, PDLIM2, BMP7, GINS2, HSP90B1, GSTP1, ZNF207, XPO7, RABAC1,
CDC42, SOBP, RPS14P3, RASSF2, GTPBP8, SCGB1A1, EIF4EBP1, PDZD2, LY6D, EXOSC5, RBM38, MYL6B, PER1, TARP, CHI3L2, RNF130, REEP1, FBL, DLGAP5, SMARCA1, PLIN3, DSE, SPRR1B, CEACAM5, FAM30A,
SH3BGR, CFAP20, SORL1, CD59, PON3, FMO2, HSPB1, MNAT1, CPE, GTF2I, SCAMP1, SNCA, CAPRIN1, TTN, HOXC6, TMEM187, UBE2H, TLCD3A, EIF2S2, TUBGCP4, LIG1, MYL9, ERGIC3, NCOA4, FBN1

Decreased expression (248):
RPS4Y1 KDM5D EIF1AY HS2ST1 DEGS1 APOD SPINK1 SNAI2 TRIB2 IFI6 GPX2 LSM5 DDAH1 JAG1 SLC20A1 MXRA5 MMP1 TPSAB1 PLAAT3 DDX3Y PBLD BAMBI ALOX5 AMIGO2 VEGFA
KRT14 IGFBP1 SLC30A1 PLA1A OLFM4 PRAME GGCT G0S2 PLIN2 RNF128 CXCL11 TMEM158 PTK2B H2BC5 GADD45A FBLN1 PLAT MAF PMEL GJA1 PLAAT4 CXCL14 GPNMB TDO2 GNAI1
SPON2 PDLIM4 COL6A2 ACSL5 PID1 HTRA1 ADIRF ADGRF5 DPY19L1 CDC42EP3 IFIT3 DKFZP586I1420 TPP1 CTSD INHBB CTBS MID1 IGF1 AKR1C2 FKBP9 OSBPL10 ANXA4 GLUD1 CXCL10 SDC3
SAMSN1 SATB2 CHIC2 SCGB1D2 IPO13 MAOA RNF19B RTN3 NT5E USP9Y SRGN KRT23 TGFBR3 ACSL4 PLXNA1 SMS CD93 NAV2 SCPEP1 TFPI2 THAP12 CFB GPR137B BTG1 PAK1
TNS3 TSPAN7 NAV3 TGFB1I1 HAL SLC7A8 IRS1 FGFR1 JCHAIN AHNAK2 CCL5 RND3 ENAH CCL4 NEO1 GBP1 THBS2 GUSB ELOVL5 DCT RAPSN LAMA5 HSPA1A NCOA2 FCGR2B
HIP1R HSD17B2 UGDH CPM LRP8 ANGPTL2 MICALL2 FRZB LAMB1 ZBTB18 SLC75A1 MT1X RPS27L AKR1C1 REC8 CYP27B1 GBA1LP NVL MX2 BICC1 SEMA3F MET SPATA20 RGS4 COL14A1
LXN PTBP2 PIR NNMT CXCL9 SLCO1B3 PARP12 TOX3 CCN3 LY6E APOL1 RAI2 SERPINE2 KLF11 HERC2 TXLNA CTSA RSF1 COL5A2 CEBPB LGR5 KRT17 UBR4 IL33 KIAA0930
IDO1 KCTD14 SAFB2 E2F3 IL1R1 GDF15 EVI2A AGRN RSAD2 QSOX1 PTPRD HEPH MMP7 AKR1B1 SLC4A2 EOGT HTATIP2 FADS1 FGB WDR7 ZMPSTE24 DNMBP SKIC2 PLOD2 TNC
GLA AVL9 COL15A1 MARCKSL1 AHR SCGB2A2 COL7A1 SLC22A3 MX1 TSPAN14 MT1H MAGEA3 MFAP3L REX1BD MCAM PIP5K1C CDC7 CAV1 DUSP5 CDH17 CXADR PITX3 SERPINA1 BASP1 CTSK
CLCN4 CD209 CEMIP2 CSRP1 HAUS3 SERPINF1 IFIT5 MDK ARHGEF12 SMAD7 UVRAG CDCP1 IFIT1 C2CD5 SH3BGRL IFIT2 GALNT10 NID1 AOC1 MINPP1 NFE2L3 GBP2 NUAK1
